Organism: Homo sapiens
Source: Harmonizome dataset PerturbAtlas Signatures of Differentially Expressed Genes for Gene Perturbations
Set type: gene perturbation
Association: gene-gene perturbation associations by differential expression of gene A following perturbation of gene B
Measurement: gene expression by RNA-seq

Increased expression (100):
- CRIP2 (cysteine rich protein 2)
- IRAK1 (interleukin 1 receptor associated kinase 1)
- HES6 (hes family bHLH transcription factor 6)
- SLC25A3 (solute carrier family 25 member 3)
- AKR1C2 (aldo-keto reductase family 1 member C2)
- SOX1 (SRY-box transcription factor 1)
- PTMA (prothymosin alpha)
- PTMS (parathymosin)
- LDHA (lactate dehydrogenase A)
- CFL1 (cofilin 1)
- RBBP8 (RB binding protein 8, endonuclease)
- MAP7D1 (MAP7 domain containing 1)
- TCP1 (t-complex 1)
- RPLP0 (ribosomal protein lateral stalk subunit P0)
- PKN1 (protein kinase N1)
- TPM3 (tropomyosin 3)
- MARCKSL1 (MARCKS like 1)
- CCT3 (chaperonin containing TCP1 subunit 3)
- RPL27A (ribosomal protein L27a)
- KHSRP (KH-type splicing regulatory protein)
- HMGA1 (high mobility group AT-hook 1)
- RPL13A (ribosomal protein L13a)
- RPLP2 (ribosomal protein lateral stalk subunit P2)
- RPLP1 (ribosomal protein lateral stalk subunit P1)
- RPS16 (ribosomal protein S16)
- RPS15 (ribosomal protein S15)
- HSPA8 (heat shock protein family A (Hsp70) member 8)
- RPS6 (ribosomal protein S6)
- RPS5 (ribosomal protein S5)
- RPS3 (ribosomal protein S3)
- RPS2 (ribosomal protein S2)
- RPSA (ribosomal protein SA)
- RPL28 (ribosomal protein L28)
- RPL27 (ribosomal protein L27)
- STMN3 (stathmin 3)
- PRRC2A (proline rich coiled-coil 2A)
- HSP90AA1 (heat shock protein 90 alpha family class A member 1)
- CYC1 (cytochrome c1)
- ARPC5 (actin related protein 2/3 complex subunit 5)
- RPS19 (ribosomal protein S19)
- DYNC2I2 (dynein 2 intermediate chain 2)
- MRFAP1 (Morf4 family associated protein 1)
- PANX2 (pannexin 2)
- ARF3 (ARF GTPase 3)
- HSP90AB1 (heat shock protein 90 alpha family class B member 1)
- RPL11 (ribosomal protein L11)
- RPL13 (ribosomal protein L13)
- PABPC1 (poly(A) binding protein cytoplasmic 1)
- HSDL1 (hydroxysteroid dehydrogenase like 1)
- BLCAP (BLCAP apoptosis inducing factor)
- IGF2R (insulin like growth factor 2 receptor)
- MAPKAPK2 (MAPK activated protein kinase 2)
- HDGF (heparin binding growth factor)
- DYNLL2 (dynein light chain LC8-type 2)
- CHKB (choline kinase beta)
- UPF1 (UPF1 RNA helicase and ATPase)
- RANGAP1 (Ran GTPase activating protein 1)
- RPS27 (ribosomal protein S27)
- RPS20 (ribosomal protein S20)
- RPS28 (ribosomal protein S28)
- MRPS12 (mitochondrial ribosomal protein S12)
- PMAIP1 (phorbol-12-myristate-13-acetate-induced protein 1)
- YWHAE (tyrosine 3-monooxygenase/tryptophan 5-monooxygenase activation protein epsilon)
- INSM1 (INSM transcriptional repressor 1)
- LPCAT1 (lysophosphatidylcholine acyltransferase 1)
- ENO1 (enolase 1)
- ODC1 (ornithine decarboxylase 1)
- RPL18A (ribosomal protein L18a)
- XRCC6 (X-ray repair cross complementing 6)
- EEF1A2 (eukaryotic translation elongation factor 1 alpha 2)
- LSM4 (LSM4 homolog, U6 small nuclear RNA and mRNA degradation associated)
- YBX1 (Y-box binding protein 1)
- STIP1 (stress induced phosphoprotein 1)
- TPI1 (triosephosphate isomerase 1)
- RPL4 (ribosomal protein L4)
- TPGS2 (tubulin polyglutamylase complex subunit 2)
- TFDP1 (transcription factor Dp-1)
- BCAP31 (B cell receptor associated protein 31)
- PFN1 (profilin 1)
- SET (SET nuclear proto-oncogene)
- COTL1 (coactosin like F-actin binding protein 1)
- TRIB3 (tribbles pseudokinase 3)
- DPYSL5 (dihydropyrimidinase like 5)
- RNF138 (ring finger protein 138)
- SBF1 (SET binding factor 1)
- STC1 (stanniocalcin 1)
- PARP1 (poly(ADP-ribose) polymerase 1)
- PKM (pyruvate kinase M1/2)
- LTAP1 (lipid transport auxiliary protein 1)
- LAPTM4B (lysosomal protein transmembrane 4 beta)
- IGFBP2 (insulin like growth factor binding protein 2)
- TXNIP (thioredoxin interacting protein)
- ATP5F1A (ATP synthase F1 subunit alpha)
- MARCKS (myristoylated alanine rich protein kinase C substrate)
- GRK2 (G protein-coupled receptor kinase 2)
- LMNB2 (lamin B2)
- SLC7A5 (solute carrier family 7 member 5)
- IPO7 (importin 7)
- ACTB (actin beta)
- HMGN2 (high mobility group nucleosomal binding domain 2)

Decreased expression (100):
RNF2, PRKAB2, DDR2, UNC13A, SS18, EPB41, NIBAN1, AKT3, PNMA2, TNKS, KHNYN, TTL, MEF2A, LARS1, DDOST, SHISA5, PLEKHB2, SLC20A1, MFAP4, MED13, SH3BGRL3, ZNF714, NNT, CEP20, RBPJ,
PCYOX1, LZTS3, SPARCL1, PCK2, PPM1E, SCP2, KIF5B, COMMD6, CNIH4, GPX8, TMOD3, MTMR4, TMCO1, CLGN, ANKRD27, CUL4B, SEPTIN9, ATP6V1A, CFL2, DNAJC6, RNF152, PTPRJ, LTBP4, TRIM66, TMOD2,
CHMP3, PHF21A, KLHL8, ARNT2, DKK3, HDAC9, STT3B, CLIC1, CRABP2, NEK9, ZKSCAN1, SSR1, PHF1, FOXRED2, KDM1B, SAFB, HSPA4L, FMR1, CALCOCO2, PYGO2, TAPT1, GDAP1, COPS2, TUT4, ABHD3,
TIMP2, SMARCB1, RCN2, PITRM1, SDC2, SDC3, STRBP, HACD3, FNDC3A, LPGAT1, FN1, SLIT1, SESN3, PLS1, SHTN1, USP34, LAMP3, ALDH2, SMG1, MSANTD3, ADAM22, EPS15, GALNT1, MAP4K4, STOML2

Gene set: Perturb_13709_KD_RNF2_SRP351230
KD perturbation targeting RNF2 in NCI-H1963 cell line (Study accession: SRP351230) (PerturbAtlas)
